Organism: Homo sapiens
Source: Enrichr library LINCS L1000 Chem Pert
Set type: genes differentially expressed after treatment with a drug or compound
Resource: https://clue.io/

Up-regulated or higher (77):
ADAM12, ADAM17, ADRA1A, AHCYL2, ALPG, ANGEL2, ANKRD34C, ANXA2P2, APOOL, ASB4, ATG12, ATXN2L, CALM1, CAPNS1, CCNA2, CDC42EP1, CDKN1A, CMAS, CPNE3, DDX27, DHTKD1, DLGAP1, DNAH3, DUSP7, ERVMER34-1,
FAM234B, FBXO24, FPGS, FRS2, FZR1, GBE1, GNAI3, GNB1, GPRASP3, HDGFL3, HMBS, IFNA2, IFNAR1, IGF1R, IGHA1, IL16, ITFG1, ITGA10, JAK3, KAT7, KAZN, KDM5B, KHDRBS3, KLC2, LIMK2,
LOXL1, LSM14A, MACF1, NOSIP, NPHS2, NQO2, NR3C1, OSBPL7, PDE3B, PKP3, PLPBP, PLXDC1, PLXNA1, PPP1R14B, PPP2R5D, PRX, PRY, RFX1, SLC22A1, SLC3A2, SMAD3, SOD2, SPINK2, SRC, SSTR3,
SYTL2, TBXA2R

Down-regulated or lower (36):
FBXO9 PDIA6 JMJD7 LHX2 ARHGAP25 SFN CHD8 CHD3 UGGT1 WNT6 HLA-DRA CAPN10 ATP6V1E1 ADAMTS8 FXYD7 EIF5B KIR3DX1 SLC5A6 ATF4 CADM4 RFX5 DCAF6 CHD7 APOA1 PDE4DIP
DKK3 CCL5 CCL17 IGFBP1 IGFBP2 EHMT1 CNN3 DPYSL4 EXO5 ILK DDR2

Gene set: CPC019 HEPG2 6H-BRD-K00627859-10.0
